Organism: Homo sapiens
Source: Enrichr library RNAseq Automatic GEO Signatures Human
Set type: genes differentially expressed between conditions of a GEO RNA-seq study

Up-regulated or higher (250):
IFNLR1 SAMD9 MAFA DIDO1 SPAG7 MMP25 RHPN1 COL27A1 FOXP1 PRMT2IP NAA25 GNS MICALL2 RRAD FMNL3 PPP6R1 ZSCAN22 C1orf216 HRH3 HMOX2 FBL CH507-9B2.5 UVSSA PIK3R2 OBSL1
DDX39A CFP WNT7A MYO7A EML4 ENAH BMPER PRDM16 DDB1 PITRM1 TLCD3B KDM1B SLC7A2 SLC25A37 MMP9 SLC35D4 SEMA7A SLC17A9 FAM89A A2M SLC36A1 NT5DC2 NET1 ZNF609 DSP
MCF2 GUF1 ARL4C NTM TBXAS1 TMEM184B HAS1 S1PR3 THOC3 TAFA5 LHX1 SEC14L2 OTULIN TTC31 CZIB LHFPL2 DDX23 MC1R RIMS3 FTSJ1 EXD3 FAM43A B3GALT5 SLC6A6 DGAT1
BTN3A3 MIDEAS TIPE1 HNRNPUL2 PDLIM4 PLEKHA4 HIVEP3 UCK2 SERTM2 KREMEN2 ZDHHC11 SSH1 ADAMTS18 SLC25A10 RFLNB TOP1MT CYRIA PRELID1 PSMD11 MTRFR CPLX2 IL11RA XPR1 PLCB2 PRKX
IPO11 CARS2 IL18BP PRDM15 SETD7 EXTL1 LOXL3 CXCL6 C1QTNF1 RAB7B RAB15 ELOF1 ZNF565 KIAA0040 RP11-315D16.2 BPNT1 CHMP3 PSMB8 DOCK10 SART3 ZMAT2 MLXIP DIPK1B AHRR SYNJ2
ULK3 ZDHHC1 SLC6A17 GPR3 SMC1A MFSD12 EGFL7 CDK14 EGR2 ATRX SYNGAP1 TSLIG3C LEF1 RCCD1 TMPRSS13 HIPK2 NR2F6 ITGA4 GMIP RASL10B PDE4C NUCKS1 SPOCD1 SP6 HOOK2
SLC37A4 MAN2A2 SCRT2 MMP7 RELT LEMD1 NRG1 ICOSLG WNT10B SEMA6B FCGBP PRPS1P2 PC ENG PFAS DHX37 NAGLU CHURC1-FNTB DIRAS1 POP1 ODR4 TIE1 ETV7 TDRD12 LIF
DRP2 ASPNAT RUVBL2 MYT1 DXO DEXI PTP4A2 LANCL3 CELSR2 CLPB RBM18 RND1 FHL3 NCKAP5 TPCN2 EYA2 CD59 SPOPL CCL2 GTF3A EPSTI1 FSD1 GLYCTK CRLF1 FLI1
NUP155 TEF ZNF469 WDR77 NUP153 TRABD2B MOGS ITIH3 CHSY3 CH507-9B2.1 TP53INP2 NFATC2 SH3KBP1 ADAM11 PANX2 PRRT1 SACK1H SLC9A8 ASCC2 KATNB1 DNMT1 TSPAN1 IPO13 UGT8 TCF7
DNAJC22 FJX1 WDR45 CNOT3 CAPN15 OAS3 CIPC KCNJ12 SLX9 RP11-697E2.6 CCDC88B EPHB3 STX2 TTLL12 ABTB2 SIPA1 CORO6 CDKN2A MYBPC2 HDAC10 GSTM4 ADGRF5 OAS1 CPT1A PPP1R1C

Down-regulated or lower (250):
PRSS35, AIG1, MYL7, LRP11, SMIM14, KCNJ16, TBC1D2, POFUT2, ZNF274, NPPB, GBX2, COG6, DNAH5, LGMN, IGBP1, SAMTOR, SMARCA2, ZNF788P, TUBA1A, OR7E38P, TNFAIP8, BBS10, USP22, CD200, RASSF1,
MASP2, HBEGF, ASMTL, CHN2, LRRC32, GIT2, ATOSB, ATF5, TGFBRAP1, VSIR, SPATA17, ELAVL3, SNRK, DTNA, TECPR2, INSR, CDH4, CBARP, RCAN1, MED10, ZBTB5, RP11-460E7.8, RAPGEF6, SMARCA1, SNHG32,
TEP1, NEK3, RAB3IP, N4BP1, TBCEL, VPS4B, C5orf46, SLIT3, MYCL, GOLGA2P7, TRIM58, DDI2, POFUT1, BLOC1S6, DNAJB6, USP13, SH3BGRL, ZNF875, STMN2, TAFA2, IQCN, JRKL, AVL9, SLC15A4, ZSWIM5,
TARDBP, ADCY1, ZNF345, TCF25, TCAF1, GREB1L, TPM2, ZSCAN18, ENPP4, PTPRN2, DIRAS2, RALY, CORO7, TAGLN, COQ5, CTTNBP2NL, NNMT, RNF182, KLHL27, ATG4B, KIAA2013, SPSB3, TTLL1, DAAM2, QSOX1,
AHCYL2, CCNG2, ZNF827, CLEC2A, FGF2, CHMP5, EPDR1, LNPEP, TTC9, MPP7, CILK1, PDSS2, SEMA6A, RAB32, TDP2, SMG6, GPCPD1, RP4-635E18.9, FKBP9, MYO9B, PFKP, BDNF, ZSCAN30, FNBP1L, ADD1,
RANBP1, UST, CERS5, SDSL, BAK1, KCTD13, DAG1, HTR7, LRRC27, MNAT1, PRMT6, CETN2, KLHL24, BCAP29, YPEL1, FBXO42, PLEKHA8P1, VTA1, RIPK1, HELZ, KLHL15, ANKFY1, BRD9, MANEA, NFE2L1,
RAB33B, VOPP1, ADH5, GDAP2, CHIC1, DAGLB, ARSB, VIPAS39, TMEM64, DOCK1, DTD1, PANK1, TUFT1, SLC6A13, MB21D2, ASXL3, MGAT4C, KPNB1, SLITRK4, RNF20, FMO4, STT3B, DNAAF9, NWD2, MPPE1,
C5, CANX, PCDHA11, DOCK11, TEX264, FILIP1, TACC1, UNC13B, SELPLG, KCND1, TBC1D9, SLC39A10, ZNF44, TRPM3, SLC35G1, HS3ST5, PRDM4, ISY1-RAB43, DHRS7, PDE3A, CRACD, EIF4A2, DESI2, SIRT1, GINM1,
MGLL, PEG10, SH3TC1, CDK19, PCDH10, ERO1B, GALC, WDR44, SAMD4A, C3orf38, ADAMTSL4, SEC22B, USF3, INPP4B, RND3, TMEM18, DENND10, MADD, PACRG, MAP3K7CL, AGPAT3, BAAT, FLT3, C5orf24, TRAPPC12,
BBS7, RAP1GAP, GMFB, CLCN3, ICA1, SGMS2, GSTM3, BTD, SNX8, DENND5B, PTN, WDR35, LMOD1, TM2D2, PKN1, LEPR, KCNJ8, MRAS, FZD6, RGMB, CHID1, GPR183, ARFIP1, MAN2B2, PCSK7

Set: Implicated Tdp-43 Sustains Stmn2 GSE121569 2
Study: GSE121569
